Set: GSE202434,GSE202438 6 V 11 TALAZOPARIB HUMAN
Species: Homo sapiens
Database: Enrichr library RummaGEO DrugPerturbations 2025
Study: GSE202434, GSE202438
Set type: genes differentially expressed after treatment with a drug or compound
Resource: https://rummageo.com/

Up-regulated or higher (964):
AAK1, ABCA2, ABCF1, ABHD15, ABL1, ABTB3, ACBD3, ACD, ACOX1, ACSL1, ACTN1, ADCY7, ADGRF4, ADGRG5, ADGRG6, ADGRL1, ADM, ADNP, ADNP2, AEBP2, AGAP1, AGBL5, AGO2, AGPAT3, AHDC1,
AHR, AKAP12, AKT2, AKTIP, ALDOC, ALKBH5, ALOX5, ALPK1, AMOTL1, ANKRD12, ANKRD13A, ANKRD13B, ANKRD18B, ANKRD52, ANKS1A, ANOS1, AP1G2, AP2A1, AP2A2, AP2B1, APH1A, ARAP2, ARFGEF1, ARHGAP1, ARHGAP32,
ARHGAP35, ARHGAP42, ARHGAP5, ARHGDIA, ARHGEF12, ARHGEF26, ARHGEF5, ARID4B, ARID5B, ARLN, ASAP3, ATG14, ATG9A, ATN1, ATP10D, ATP11A, ATP13A2, ATP2A2, ATP6V0A1, ATRAID, ATRN, ATXN2L, ATXN7L3B, AURKB, AXIN1,
B4GALT1, BABAM2, BAG3, BAIAP2, BAIAP3, BAZ2B, BBS1, BBS9, BCL9, BCOR, BEND7, BEX3, BEX4, BHLHE41, BIRC5, BLTP3A, BMF, BMP3, BMP8B, BMPR2, BPGM, BPTF, BRD3OS, BRWD1, BSPRY,
BTBD3, BTBD7, BTG1, BTG2, BTN3A2, BUB1B-PAK6, C19orf12, C1orf116, C1orf198, C1orf210, C1RL, C2CD2, C6orf89, CAMSAP1, CAMSAP2, CANT1, CARMIL1, CBFA2T2, CBX2, CC2D1A, CCDC186, CCND1, CCNDBP1, CCNG2, CCNI,
CCNK, CCNYL1, CD109, CD24, CD276, CD83, CDA, CDAN1, CDC42BPB, CDC42EP1, CDC42EP3, CDC50B, CDCP1, CDK13, CDT1, CDYL, CEBPZOS, CEP112, CEP70, CERT1, CFAP251, CHD4, CHD8, CHEK2, CHERP,
CHML, CHMP4C, CHORDC1, CHST10, CHST15, CIAO1, CLASP1, CLCA4, CLDN1, CLDN7, CLEC16A, CLEC2L, CLIP4, CLPTM1, CLSTN1, CLUH, CMTM4, CNTNAP4, COASY, COL18A1, COPA, COPG1, CORO2A, CPA4, CPPED1,
CPQ, CPSF7, CRIPT, CRISP3, CRTAC1, CRTC2, CRYBG1, CSAG1, CSNK2B, CT45A10, CTAG2, CTDP1, CTDSPL, CTNNA1, CTNND1, CTSH, CTSV, CUL7, CXCL16, CYFIP1, DAAM1, DAGLB, DAXX, DCAF10, DCAF11,
DCAF7, DCTN1, DDX6, DEDD, DERA, DHCR24, DHCR7, DHDDS, DHRS1, DHRS7, DHX37, DHX40, DHX8, DIP2B, DIP2C, DISP2, DLC1, DNAAF5, DNAJB1, DNMT3B, DOP1B, DOT1L, DPAGT1, DPP3, DPRX,
DPY30, DSC3, DTX4, DUSP12, DUSP16, DYNLL2, DYRK2, EDARADD, EEF2K, EFCAB14, EFEMP1, EFNB2, EFR3A, EHBP1, EHD2, EIF1, EIF2AK1, EIF3B, EIF4G1, ELAVL1, ELF3, EMILIN3, EN1, ENAH, ENPEP,
EPAS1, EPC2, EPHA4, EPHB2, EPN2, EPOR, EPS15L1, EPS8, ERAL1, ERBIN, ERC1, ERG28, ERP27, ETV6, EXD2, EXOC2, EXOC3, EXOC6B, EZR, F11R, F12, FAHD2B, FAM120A, FAM168A, FAM169A,
FAM171A1, FAM171B, FAM20B, FAM234A, FAM8A1, FARP1, FBL, FBLN2, FBXL13, FBXO11, FBXO32, FGFR2, FGFR4, FIGN, FLRT2, FMNL1, FNBP1L, FNDC3B, FOXJ2, FOXK1, FOXK2, FOXM1, FOXN1, FOXN3, FOXO1,
FOXP4, FRMD4A, FRMD6, FTL, FTO, FTSJ3, FUCA1, FXYD3, FYB1, FYCO1, FZR1, GABARAP, GALM, GALNT15, GALNT2, GANC, GAREM1, GAREM2, GATA2, GATAD2B, GCN1, GCNT1, GDNF, GGA3, GGCX,
GJB6, GLRB, GMDS, GNA12, GNAI1, GNG4, GPATCH8, GPN1, GPNMB, GPR39, GPS1, GSDME, GSK3B, GSTM4, GSTP1, GTF2F1, GTF2I, H1-2, H2AC6, H2BC9, H3-3B, HADHA, HADHB, HAPSTR1, HCAR1,
HCFC1, HEATR5B, HECTD1, HEG1, HERPUD1, HIC2, HIP1R, HMCES, HNF4G, HNRNPD, HNRNPL, HNRNPLL, HNRNPM, HNRNPU, HOXB7, HOXD1, HOXD10, HOXD13, HOXD4, HRK, HS6ST2, HS6ST3, HSPA1A, HSPA5, HSPBP1,
HYOU1, ICOSLG, IFT70A, IGF2BP2, IGF2BP3, IGSF8, IKZF2, IL10RA, ILF3, ILRUN, INAFM2, INAVA, INHBB, INPP4A, INPP5K, INSYN2B, IPO4, IRF6, IRS1, ISOC2, ITGB6, ITGB8, ITPR3, JAGN1, JAK1,
JDP2, JMY, JPT1, JPT2, KANSL1, KAT6A, KAT7, KCMF1, KCNAB2, KCNK6, KCNQ2, KDELR1, KDM1A, KDM1B, KDM2A, KDM5A, KDM5B, KHDRBS1, KHSRP, KIAA0930, KIAA1549, KIAA1671, KIF13A, KIF1B, KIF20A,
KIF3C, KL, KLF10, KLF5, KLHDC3, KLHL36, KMT2B, KMT5B, KREMEN1, KRT15, KRT80, LAMA4, LARGE2, LARP4B, LATS1, LGALS3BP, LGALS9C, LHX5, LIMCH1, LITAF, LLGL1, LLGL2, LMAN2L, LMBRD1, LMTK2,
LOC102724023, LOC102724428, LONP1, LPCAT2, LPP, LRATD2, LRCH3, LRRC57, LRRC8D, LSM14A, LTBR, LYRM4, MAB21L1, MAG, MAGEA3, MAGEH1, MAML2, MAOA, MAP2K3, MAP3K14, MAP3K4, MAP3K9, MAP4, MAP7, MAPK14,
MAPKAPK3, MAPRE3, MARCHF6, MARCHF8, MARF1, MARVELD3, MAST3, MATN2, MATN3, MB21D2, MBOAT1, MBOAT7, MBTPS1, MCM3AP, MDC1, MEAK7, MED13L, MEGF9, MEST, MFAP1, MFAP2, MFHAS1, MISP, MKRN1, MKRN2,
MLLT1, MMAB, MMEL1, MMP10, MMUT, MORC2, MPND, MPZL2, MRPS18B, MRTFB, MSI2, MSL2, MSX2, MTMR1, MTUS1, MUC15, MYH10, MYO10, MYO1E, MYO6, NAV2, NBDY, NBPF4, NBR1, NCK2,
NCOA6, NCOR1, NDFIP2, NEDD9, NFE2L3, NGB, NID1, NIPBL, NLGN4X, NMI, NOL4L, NPC2, NPEPPS, NPTXR, NRBP1, NRIP1, NRM, NSD1, NUAK1, NUP153, NXN, OAZ2, OLR1, OPTN, OR2A7,
OR8G5, OST4, OTUD7B, P2RX2, P2RX4, PABPC4, PABPC4L, PACS2, PACSIN1, PAFAH1B1, PANK4, PAPSS2, PAQR7, PARD3, PATJ, PATZ1, PAWR, PBX1, PCBP1, PCBP2, PCDHA12, PCDHA13, PCIF1, PCNX3, PCYOX1,
PDE4DIP, PDIA3, PDIA6, PEG10, PELP1, PEMT, PEPD, PERP, PFKFB3, PGAP3, PGM1, PGRMC2, PHC1, PHF12, PHF13, PHF3, PHLDB1, PI4KA, PIAS1, PIK3C3, PIP4K2C, PITX2, PLAG1, PLAGL2, PLBD2,
PLEKHA2, PLEKHA3, PLEKHF2, PMEPA1, PNMA1, POGK, POGZ, POM121C, POU2F1, PPM1A, PPM1B, PPM1G, PPP1R10, PPP1R11, PPP2R3A, PPP2R5E, PPP3CA, PPP4R3A, PPP4R3B, PPP4R3C, PRCP, PRKAB2, PRKAR1B, PRKCD, PRKCI,
PRKCSH, PRMT2IP, PROSER1, PROSER2, PRR11, PRR5L, PRSS16, PSEN1, PSME4, PTGES, PTGFRN, PTK2, PTK7, PTPN14, PTPN21, PTPN3, PTPRK, PUM1, PXDC1, PXYLP1, PYCR1, PYGL, RAB11FIP1, RAB15, RAB1A,
RAB5B, RAB6D, RALB, RAP1GAP2, RARA, RASAL2, RASSF3, RAVER1, RBL2, RBM23, RBM47, RBSN, RCC2, REPS1, REPS2, RETREG3, RETSAT, RFX2, RHBDD2, RHOBTB3, RHPN2, RIN3, RIPK4, RNASE1, RNF139,
RNF144B, RNF168, RNF169, RNF216, RNF44, ROCK1, RPL15, RPL35A, RPRD2, RPS10, RPTOR, RPUSD3, RRAS2, RSBN1, RSF1, RSL24D1, RTF1, RTKN, RTL6, RUNX1, S1PR2, SACK1A, SACK1G, SAGE1, SAP130,
SCAF4, SCARB1, SCPEP1, SDC3, SEC14L3, SEC16A, SEC24B, SEL1L, SEMA3C, SEPHS1, SERINC2, SERINC5, SERP1, SERPINB13, SETD1A, SETD1B, SETDB1, SF1, SF3A1, SFTPA2, SGPL1, SH3BP1, SH3BP5, SH3PXD2B, SH3RF1,
SH3YL1, SHKBP1, SIK2, SLAIN2, SLC12A2, SLC12A7, SLC15A2, SLC20A2, SLC25A23, SLC25A37, SLC25A39, SLC27A5, SLC29A3, SLC2A3, SLC30A1, SLC30A4, SLC35F5, SLC35F6, SLC37A1, SLC40A1, SLC44A2, SLC44A3, SLC46A1, SLC7A1, SLC8B1,
SLITRK3, SLITRK6, SLPI, SMARCA4, SMARCC1, SMARCC2, SMG5, SMG6, SMIM14, SMIM29, SMPDL3B, SMYD2, SNAI2, SNRNP200, SNX17, SNX27, SNX8, SORD, SOS1, SOS2, SOWAHC, SOX8, SOX9, SPAST, SPATA31H1,
SPATC1L, SPECC1, SPESP1, SPRED2, SPRR1B, SPTBN2, SPTLC3, SQSTM1, SRGAP2, SRGAP2B, SRP68, SRSF8, ST6GAL1, STAC, STARD13, STARD7, STAT3, STEAP3, STK38, STON1, STX7, SULT4A1, SUMF1, SUN1, SUPT6H,
SUSD3, SVIP, SVOPL, SYNGR2, SYVN1, TACC1, TAF3, TBC1D16, TCF7L1, TCP11L1, TCTN2, TEAD1, TES, TET3, TFAP2A, TFAP4, TFG, TFPI, TGFBI, TGFBRAP1, TGOLN2, THADA, THOC6, THRB, TIAM1,
TIAM2, TIGD2, TK1, TKFC, TLR3, TLR6, TM9SF4, TMCC1, TMEM127, TMEM131, TMEM14A, TMEM14B, TMEM185B, TMEM214, TMEM25, TMEM254, TMEM45A, TMPRSS11E, TNFRSF1A, TNFRSF21, TNFSF10, TNIP1, TOP2B, TOR1AIP2, TP53BP1,
TP53TG3F, TPM1, TPX2, TRAK1, TRAPPC9, TRERF1, TRIM16, TRIM2, TRIM27, TRIM44, TRIM59, TRIO, TRPA1, TRPM2, TSC22D2, TSC22D3, TSPAN13, TSPYL1, TSPYL5, TTC3, TTC38, TTLL4, TUBB2A, TUBB3, TUBB6,
TUBGCP3, TUFT1, TULP4, TUSC3, TVP23C-CDRT4, TXNIP, TYK2, UBE2G1, UBE2I, UBE2O, UBE4B, UBL3, UBN1, UBP1, UBQLN4, UBTD2, UBXN7, UGT1A10, UGT1A6, UNC5A, UNC5B, UPF1, UPK1B, USP11, USP22,
USP25, USP32, USP34, USP42, USP43, USP47, USP5, UST, VANGL1, VARS1, VAV2, VEZF1, VGLL1, VILL, VPS13D, VPS39, VPS4B, VWDE, WASF2, WASF3, WDFY3, WDR33, WDR45B, WDR6, WDR81,
WIPF2, WNK1, WWP2, XXYLT1, YEATS2, YIPF4, YPEL5, ZBED2, ZBTB12, ZC3H13, ZC3H3, ZDHHC9, ZFAND3, ZFAND5, ZFP36, ZIC1, ZNF12, ZNF142, ZNF274, ZNF280B, ZNF282, ZNF322, ZNF324, ZNF329, ZNF384,
ZNF385A, ZNF426, ZNF445, ZNF512, ZNF544, ZNF584, ZNF606, ZNF618, ZNF638, ZNF687, ZNF704, ZNF766, ZSCAN29, ZZEF1

Down-regulated or lower (611):
ABCF2-H2BK1, ABI3, ACO2, ACOT8, ACOT9, ACSL3, ADAMTSL2, ADGRL2, ADSL, AGAP4, AGR2, AIF1L, AIRIM, AK2, AKR1C1, ALAS1, ALKBH3, AMACR, ANK1, ANKRD1, ANXA1, ANXA8L1, AOPEP, AP1S2, APOBEC3G,
ARFGEF2, ARG2, ARHGAP31, ARIH2, ARL2, ARPC3, ARPC5, ARPC5L, ARSJ, ATF4, ATP1B3, ATP5F1E, ATP5MC3, ATP5ME, ATP5MF, ATP5MK, ATP5PB, ATP5PO, ATP6V0D1, ATP6V0E2, ATP6V1G1, ATP8B2, AURKA, BCAR3, BCL7B,
BDNF, BET1, BORCS8, BTN2A1, BUD31, C1GALT1C1, C1orf216, C1orf52, C4BPB, C6orf141, C8orf48, CALB1, CALCRL, CAMK2D, CAPN2, CARNMT1, CASP8, CAV1, CAVIN2, CCDC25, CCDC34, CCDC86, CCL2, CCNG1, CCNH,
CCNL2, CD40, CD55, CD58, CD70, CD99, CD99L2, CDCA2, CDH6, CDH8, CDKN2A, CDKN2B, CEP170, CES2, CFAP161, CFDP1, CFH, CHCHD3, CHEK2, CHPT1, CIBAR1, CKLF, CLEC1B, CLIC4, CLMP,
CLTB, CLU, CNIH4, CNN3, CNTLN, COL6A3, COLEC11, COPS5, COPS6, COPS8, COQ9, COX4I1, COX5B, COX7A2, COX7B, COX7C, CPNE2, CPNE8, CSF1, CSRP1, CTPS1, CTPS2, CTSL, CUL1, CUL4B,
CUTC, CYB5B, CYB5R2, CYP2R1, CYSTM1, CZIB, DBNDD2, DCTN5, DCTN6, DDX27, DDX60, DENND5A, DENND5B, DESI2, DGKA, DHRS9, DHX34, DKK1, DNAJA1, DNAJB6, DNAJC2, DNAJC8, DOCK9, DOK5, DPP4,
DPY19L1, DPYSL2, DPYSL3, DRAM1, DRAM2, DRAP1, DSN1, DTD1, DUSP6, DYNC1I2, E2F5, EGFL7, EHD3, EIF2B3, EIF2D, EIF2S2, EIF3M, ELOC, ELP6, EMP1, ENOSF1, EOLA2, ERAP2, ERCC1, ERG,
ESM1, ESYT2, EXO5, EXOC6, EXOSC1, EZH2, F2R, F8, FAM107A, FASN, FASTKD1, FBXO22, FBXO4, FBXO7, FBXW7, FDPS, FERMT2, FGFBP1, FGFR1, FIGNL1, FKBP1A, FLII, FOXL1, FOXRED1, FRMD4B,
FST, FUNDC1, FZD4, GAB2, GALNT1, GALNT5, GDNF, GFPT2, GFRA2, GGA2, GHITM, GIMAP4, GIMAP5, GIMAP7, GIMAP8, GJB4, GKN2, GNG5, GNL3, GON7, GORAB, GPATCH4, GPR20, GRK5, GRPEL1,
GSPT2, GSR, GSTT2B, GTF2E2, GTF3A, GUCY1A1, HADH, HARS1, HAX1, HEY1, HINT1, HJURP, HMMR, HNRNPDL, HPCAL1, HRAS, HS3ST1, HSD17B2, HSD17B4, HSPE1, HUS1, IFI16, IFIT1, IFIT2, IFIT3,
IFITM3, IFNGR2, IFNL3, IFRD1, IFT25, IGF2, IHH, IKBIP, ING5, INTS10, IRAK2, ISG15, ISG20, ITGBL1, KCNK1, KCNMA1, KCNN3, KIAA0040, KIAA1191, KLF4, KRCC1, KYAT1, LACTB2, LAMA4, LAMTOR5,
LARP7, LDB2, LEO1, LEPROT, LETMD1, LGR6, LIF, LMO7, LOXL4, LRIG3, LRRC40, LRRC8A, LSM8, LUC7L3, MALL, MAMLD1, MAP1B, MARCHF4, MBTPS2, MCFD2, MED8, MEF2C, MEOX1, MERTK, METAP2,
METTL5, MGLL, MGST2, MICU2, MIMS2, MMP28, MPC1, MRAP2, MRFAP1L1, MRPL16, MRPL20, MRPL23, MRPL24, MRPL32, MRPL52, MRPL57, MRPS15, MRPS5, MRPS6, MRRF, MRTO4, MT1M, MTAP, MTG2, MTX2,
MYADM, MYL12A, MYO5C, NAA10, NAAA, NAB1, NACA, NAP1L4, NAT8, NBPF10, NBPF8, NCAPG2, NCF2, NDUFA1, NDUFA12, NDUFA6, NDUFAF2, NDUFAF5, NDUFB11, NDUFB3, NDUFB8, NDUFS1, NEK9, NEMP2, NGEF,
NHERF2, NMNAT2, NNMT, NOB1, NOP16, NOP56, NOP58, NQO1, NR2F1, NRCAM, NRG1, NRG2, NRP2, NTSR1, NVL, OAS1, OASL, OCIAD2, OGT, OLA1, ORC6, ORMDL1, OSBPL6, OSER1, OSMR,
OSTM1, OXTR, PALB2, PALM2AKAP2, PARP4, PAX7, PBDC1, PCDH9, PCDHB4, PCSK7, PDCD6, PDE12, PDE6D, PDHA1, PDHB, PDLIM5, PDPK1, PDZD11, PEAR1, PFDN1, PGBDF, PHF19, PHF5A, PHLDA1, PID1,
PIGP, PIR, PKN3, PLA2R1, PLAC8, PLAT, PLAU, PLCG1, PLEK2, PLEKHG5, PLPP5, PLPP6, PMAIP1, PNMA2, PODXL, POLG2, POLR2F, POLR3D, POMGNT1, PON2, PPIA, PPIE, PPIG, PPIH, PPM1F,
PPP2CB, PPP2R5B, PQBP1, PRELID3B, PSD3, PSMA5, PSMD13, PSRC1, PTHLH, PTMA, PTPDC1, PTPN12, PTPRJ, PTPRZ1, PTTG1, RAB24, RANBP1, RAP2C, RAPGEF2, RBBP8, RBM3, RBM39, RBM48, RBMX2, REXO2,
RFK, RGS2, RHEB, RHOC, RHOJ, RINT1, RIOK2, RMDN1, RNASEH1, RNF207, RPL11, RPL21, RPL26L1, RPL9, RPS6, RPS7, RPUSD4, RRM1, RSPRY1, RSRP1, RSU1, RTF2, RTTN, RWDD1, S100A6,
SAMD9L, SAP18, SARS1, SCAF1, SCGB1D1, SCML1, SCNN1A, SCRN3, SDCBP, SDHB, SEC61B, SERPINB1, SERPINE2, SF3A3, SF3B6, SFR1, SH3BGRL3, SIRAL1, SKIC8, SLC17A5, SLC25A16, SLC25A37, SLC36A1, SLC38A4, SLC44A5,
SLC47A1, SLC4A11, SLC6A6, SLCO4A1, SLIRP, SLK, SNX21, SOCS6, SORT1, SOX7, SPARC, SPINK5, SPOCK3, SPRY1, SPRY2, SPRY4, SPRYD3, SSBP1, ST3GAL6, ST6GALNAC4, STC1, STK10, STK17A, STN1, STRADB,
STX2, SUCLG1, SULT1B1, SUMO1, SUPV3L1, SYCP2, SYNJ2, SYNM, SYPL1, TAF12, TAF1D, TAGLN, TANGO2, TCEA3, TCIM, TCTA, TFPI2, TGDS, THOC2, TIMM10, TIMM17A, TIMM23, TK2, TLR4, TM4SF1,
TMEM158, TMEM222, TMEM243, TNFRSF10B, TNFRSF11B, TOMM22, TOMM34, TOR1A, TP53RK, TPM2, TRAP1, TRAPPC2L, TREX1, TRIB2, TRIM21, TRIM22, TSC22D1, TSLIG1, TSPAN1, TSPAN3, TTC1, TUFM, TXN2, TXNDC15, UBA3,
UBXN8, UGGT1, UGGT2, UHRF2, UPP1, UQCC1, UQCC5, UQCR10, UQCRB, UQCRH, UROD, UTP11, VDAC2, VEGFA, VIM, VMP1, WASHC2A, WASHC3, WDR12, WNT16, YIPF6, ZBED5, ZBTB18, ZC3H11A, ZC3HC1,
ZCCHC17, ZNF175, ZNF25, ZNF300, ZNF32, ZNF354B, ZNF692, ZNF736, ZRANB2, ZW10, ZWINT
